# CPC006 A549 6H-pac 1-10.0

Organism: Homo sapiens
Source: Enrichr library LINCS L1000 Chem Pert
Set type: genes differentially expressed after treatment with a drug or compound
Resource: https://clue.io/

Up-regulated or higher (117):
ADAM20, HS3ST3A1, BAX, CLEC1B, DCK, MPC2, PNLIPRP2, GTF2H3, CCDC144A, CACNA1G, APC2, NKAPD1, RFX5, IL6ST, IFT122, GP6, ALDOB, NOS3, PSMB8, ACVR1, EIF3M, SLC75A1, GADD45B, PLCE1, FLJ42627,
ARHGAP22, CCNB2, DBP, DGCR6L, REX1BD, CRELD2, PPP1CA, TCP11L1, STIMATE, BRAP, RNASET2, NR2F6, ERAL1, TANK, NUP42, H4C4, ANKRD26, CDC27, DDB2, FCGR3B, CAPRIN1, BIRC2, UGT8, FBXL12, KRT10,
FAM135A, EXOSC9, ALDH6A1, PTN, SMYD3, ZC3H7B, NOSIP, CCL18, ZWINT, PDGFRA, DCAF11, PLS1, CDKN2D, ELK4, ALDH9A1, APC, ELAVL4, CD300A, FSCN2, CCDC92, C5, CD47, ITGB3, CEP76, EFHC2,
MAPKBP1, ABCA4, RAP1GAP, COLGALT2, CAMTA1, GHR, KIR2DS5, DHX9, FAIM, GRN, ADH5, OLFML2B, DSP, AASS, ALDOA, PAX4, PPARG, RHOV, NPHP1, AKT1, EHD2, NPHP4, SEC63, FOXG1, ITSN1,
EPS8L2, CDC42EP1, ACKR1, FLAD1, GYPA, RNH1, ANKRA2, ARHGAP19, SIRT3, INPP5B, ARFGEF1, C19orf53, ADCY2, WASHC3, AURKA, CPD, CD3E

Down-regulated or lower (47):
AAGAB, ADAMTS7, AKIRIN2-AS1, ANKRD36BP2, APAF1, ASB1, ASGR1, ATP5MJ, CALCRL, CALU, CASP10, CHIC2, CHRNG, DAXX, DDX27, EFNB3, EGFR, EID1, EIF2B3, FERMT2, GPATCH3, HFE, HROB, INSL4, KCNMA1,
MYL9, NENF, RBCK1, RPN1, TFDP1, VAMP2, ZNF329, ZNF783, ZNF787, ZNF79, ZNF839, ZNF84, ZNHIT2, ZNHIT3, ZNHIT6, ZNRF4, ZP2, ZRSR2, ZSCAN12, ZSCAN16, ZYX, ZZEF1
